Organism: Homo sapiens
Source: Harmonizome dataset CM4AI KOLF21J CRISPRi Gene Perturbation Atlas
Set type: gene perturbation
Association: gene-gene perturbation associations by differential expression of gene A following perturbation of gene B
Measurement: gene expression by RNA-seq

Increased expression (229):
SBK3, WNT3A, UNC13C, RRAD, IL5RA, CYP4A11, HBA1, KCNJ1, PAX7, LRG1, PGAM4, IGFL3, ZMAT4, GJA4, SELPLG, ALB, FGF23, FBXL8, CTRL, SCN2B, SDR9C7, CIITA, GPR22, MMP28, TRPC5OS,
ZAP70, KLLN, ELL3, GRM6, AMPD1, CLEC2A, ICAM2, TBATA, CRYGN, TRIM74, ANKRD34A, GUCY2F, LCN15, MOGAT3, CPB2, TTLL8, MAGED4, PNOC, VWC2L, LOC124901449, H3-5, PHF24, IRAG2, YIPF7, PROP1,
CLDN14, CAPN9, FIMP1, FMOD, DIPK2B, LHFPL7, LOC107986837, CATSPERH, SPMAP1, SPMAP2L, DRC5, TBC1D3I, REELD1, C17orf113, H3-7, CEACAM8, APOBEC3A, SBSN, GJD2, HSPB6, PGC, MYH13, IL5, LRIT3, TRIM63,
VIT, GTSF1, PLD4, LMNTD1, OR1C1, BDKRB2, OR51M1, UGT2B4, ABCA8, HNRNPCL2, MROH5, ABHD15, KLHL33, CHI3L2, ZC3H11D, RGSL1, C20orf173, C8G, EPHA1, FCRLB, ITGAD, KRTAP5-11, RPA4, NPIPB15, PENK,
SOSTDC1, CLEC4A, CEACAM16, OR2L3, KLK2, PKIG, RGCC, TRIM55, MAB21L3, THBD, NIPAL4, ZCCHC18, LAIR1, LRRK2, COL6A5, FBXO40, GOLGA6A, FAM163A, SMIM23, CXCR4, LRRC25, INSL4, AZIN2, GBX2, PIK3R6,
SNTN, TRIML1, BTG4, GALNTL5, SIDT1, BIN2, FOXP3, TGM6, XCR1, CD19, ART1, PRSS57, APOL6, MT1A, PLGLB2, CLEC18B, SERPINB3, C5AR2, NAT2, TTC24, RNF222, SMPD3, SUN3, SLC17A1, SCN3A,
ASIC1, DGKG, NHLH1, MYL5, TPST2, ZNF660-ZNF197, HABP4, TBC1D10B, PPP1R16B, NKTR, ZNF844, LRTM3, RGPD1, KCNS1, PDXP, EP400, IQCH, MKRN2OS, TFAM, DEF6, SREBF1, GSDMB, YARS1, VAPA, MFAP2,
LOC124900192, NSUN7, MAP1LC3A, IL11RA, SCAMP2, ZNF324, MEGF10, HEATR5B, MMP17, PTDSS2, SEC23B, ZSCAN5A, IFITM3, LAG3, NAT16, EMC3, SCUBE2, BNC1, PCDHA13, EPHA10, SMIM17, RASD2, CCDC13, FOSL2, ASB2,
IMPDH2, HELB, FRAT2, MRFAP1L1, PABIR1, DNMT3A, ZNF699, ZNF3, KCNC3, ICAM1, SDAD1, IFT88, PHKG1, COPB2, NFKBID, RPN1, RBMS2, TENM4, PPM1J, MANF, KCTD13, PDE1C, SMC5, GTF2H1, FRMD8,
TENT5B, SLC26A2, CATSPERB, H2AC25

Decreased expression (126):
SHISA8 TLL1 SLC13A5 NEU3 ZNF563 CHRNB4 NOXO1 PCDHB9 SYT15B ATP6V0E2 PPP1R15A RIN3 DNAI2 RNF181 CPA6 FAM89A LRRC47 TPM3 ZNF324B PRB2 NTSR1 UPK3B EGFLAM ADRA1A LTB4R
PTX3 TMEM151A RASA4B HIGD1B SSB FCRL5 MID2 MMP21 HEATR9 RHCE HOGA1 LYNX1 CDHR4 CNTN5 INHA ASIC3 ZNF365 DCAF12L2 S100G SAAL1 ARL4A ANO9 NREP MIDN IMPDH1
SPECC1L LRRIQ1 ZNF442 INSL3 BOK CREBZF C15orf61 SLC4A3 ADGRE5 CTSH RSPRY1 PCF11 RAD52 CAMKK2 ARL17A PNPLA6 ACTL6B MSS51 CAPZA1 SLC9A5 UBE2O POU2F3 IKZF3 ALDH1A1 PAIP2B
TMEM39A KCNMB3 DCDC2C SLC6A11 CFAP77 PDGFB KCTD18 ADGRG6 PKIB GPRIN1 PF4 FBXO45 MEX3A GAK JAG1 C22orf15 PHETA2 SLC12A5 GJD3 MROH6 RTP1 UNKL QPRT CAPN13 ALG5
PRDM1 SIRT2 SEMA3C HIPK3 C1orf122 ADAM28 ANKRD13C CNGA4 CST6 NGDN CHRM3 NDUFB11 ARSD USP21 ZC3H10 PLEKHG1 HERPUD1 ZFPL1 CNNM2 MESD SRFBP1 RASSF4 ZNF805 EXOSC6 ADAT2
KATNAL2

Set: RPL13
ribosomal protein L13. Ribosomes, the organelles that catalyze protein synthesis, consist of a small 40S subunit and a large 60S subunit. Together these subunits are composed of 4 RNA species and approximately 80 structurally distinct proteins. This gene encodes a ribosomal protein that is a component of the 60S subunit. The protein belongs to the L13E family of ribosomal proteins. It is located in the cytoplasm. This gene is expressed at significantly higher levels in benign breast lesions than in breast carcinomas. Alternatively spliced transcript variants encoding distinct isoforms have been found for this gene. As is typical for genes encoding ribosomal proteins, there are multiple processed pseudogenes of this gene dispersed through the genome. [provided by RefSeq, Jul 2011] (NCBI Entrez Gene Database, 6137)
